CPC006 HCC15 6H-calpeptin-10.0
Homo sapiens, Enrichr library LINCS L1000 Chem Pert

Set type: genes differentially expressed after treatment with a drug or compound
Resource: https://clue.io/

Up-regulated or higher (96):
AAK1, ABHD6, ABI2, ACTB, AHCYL2, ALDH3A2, ANK1, ANK2, AP3S2, APBB2, ARFGEF1, ATN1, BRD3OS, CAPN9, CAPRIN1, CARHSP1, CCND1, CDC14A, CDC42, CDH3, DENR, DSN1, EPS8, FBXO11, FOXM1,
FSD1, FUBP1, GCLC, GPD2, GRIN1, H2AX, HLA-F-AS1, HTR3A, HUNK, HUS1, IDH3A, IDUA, IGHM, IL16, INO80B, IRS4, ITGB3, KAT7, KCNJ13, KERA, KHDRBS3, KLHL26, KRT31, LHX1, MAP2K2,
MEIS3P1, MPP3, MSX1, MTCL1, MTMR7, NAV2, NBR1, NCR3, NPAS2, NPBWR2, NPM1, NPRL3, NR2F6, NUP210, OSBPL7, P2RY14, P2RY2, PGRMC1, PLXNB2, PMPCA, PNLIPRP2, PPP2R5D, PRDM2, PRY, PSG3,
PTMA, PTPN12, RAD50, RARB, RELB, SIGLEC8, SOS2, SPICE1, ST3GAL6, SYNRG, TAPBPL, TAX1BP1, TBC1D13, THAP9, TLK2, TM4SF1, TRPM3, TWF2, XK, ZNF10, ZNF646

Down-regulated or lower (51):
- SPATA6 (spermatogenesis associated 6)
- ASIC2 (acid sensing ion channel subunit 2)
- ARID1A (AT-rich interaction domain 1A)
- CR2 (complement C3d receptor 2)
- DYNLL1 (dynein light chain LC8-type 1)
- ADAM18 (ADAM metallopeptidase domain 18)
- UTP25 (UTP25 small subunit processome component)
- EIF2S2 (eukaryotic translation initiation factor 2 subunit beta)
- ALDOB (aldolase, fructose-bisphosphate B)
- CCL19 (C-C motif chemokine ligand 19)
- ERLIN1 (ER lipid raft associated 1)
- PPP2R3C (protein phosphatase 2 regulatory subunit B''gamma)
- ASS1 (argininosuccinate synthase 1)
- IDE (insulin degrading enzyme)
- DSP (desmoplakin)
- GPAA1 (glycosylphosphatidylinositol anchor attachment 1)
- TIPARP (TCDD inducible poly(ADP-ribose) polymerase)
- ELK4 (ETS transcription factor ELK4)
- CORIN (corin, serine peptidase)
- EDDM3B (epididymal protein 3B)
- CALML5 (calmodulin like 5)
- ADRB3 (adrenoceptor beta 3)
- DYNLT1 (dynein light chain Tctex-type 1)
- CCNF (cyclin F)
- CDKN1C (cyclin dependent kinase inhibitor 1C)
- FBLN1 (fibulin 1)
- CDHR1 (cadherin related family member 1)
- ARL2BP (ARF like GTPase 2 binding protein)
- AP3D1 (adaptor related protein complex 3 subunit delta 1)
- ADRA2A (adrenoceptor alpha 2A)
- APOA1 (apolipoprotein A1)
- ERBIN (erbb2 interacting protein)
- CTDP1 (CTD phosphatase 1)
- GAP43 (growth associated protein 43)
- AURKA (aurora kinase A)
- LYRM1 (LYR motif containing 1)
- REX1BD (required for excision 1-B domain containing)
- AP1M2 (adaptor related protein complex 1 subunit mu 2)
- RETREG2 (reticulophagy regulator family member 2)
- EPHA7 (EPH receptor A7)
- EIF2B3 (eukaryotic translation initiation factor 2B subunit gamma)
- CTDSP1 (CTD small phosphatase 1)
- ATF4 (activating transcription factor 4)
- ATP5MJ (ATP synthase membrane subunit j)
- AVPR1B (arginine vasopressin receptor 1B)
- ARFRP1 (ARF related protein 1)
- FAM20B (FAM20B glycosaminoglycan xylosylkinase)
- CIB2 (calcium and integrin binding family member 2)
- BPESC1 (blepharophimosis, epicanthus inversus and ptosis candidate 1)
- GLUL (glutamate-ammonia ligase)
- GNA15 (G protein subunit alpha 15)
